Organism: Homo sapiens
Source: Harmonizome dataset Carcinogenome Chemical Perturbation Carcinogenicity Signatures
Set type: small molecule perturbation
Association: gene-small molecule perturbation associations by differential expression of gene following small molecule perturbation
Measurement: gene expression by L1000 assay

Increased expression (256):
CDPF1, FHL2, SQSTM1, HSPA1A, DNAJB2, STAP2, P4HTM, WIF1, OSBPL2, CALCOCO1, TRAFD1, SNX11, GRN, WASHC5, HECTD3, TERF2IP, TUFT1, OPTN, VAT1, SHFL, GOLGB1, VPS11, PRKRIP1, P4HA2, NGRN,
LIN37, CRELD1, GCC1, H2BC21, GPR137B, GDI1, VPS8, TOMM34, GABARAP, SSBP2, EIF4A2, TSG101, UBQLN2, DHRS7, UBE2L6, GPKOW, ATF3, IP6K2, ATF4, DLK1, MVP, IST1, EIF2B4, LRRC32, FDXR,
CYB5R1, SMG5, ABHD4, PHF21A, LPIN2, BHLHE41, DDB2, RRAGC, VPS39, SARAF, EPHA2, SPG11, NMNAT2, IFRD1, TMUB2, CSRNP2, ATG2A, TFE3, WBP2, TTC4, HAGH, SHC2, LHFPL2, QSOX1, ENAH,
JMJD6, KDM6B, WBP1L, SUPT5H, LSP1, IFI35, AEN, WHRN, INSIG2, YPEL5, NECAP1, BAHD1, ATG101, NAGK, QPCT, GPX2, DDX41, STXBP2, DYNC1I2, CCNDBP1, RNF111, LRP10, GOLPH3L, HSPA1B, KIF3C,
HEATR6, DDX27, SRP14, MAD2L1BP, CXCL2, SLC67A1, PLPP2, RNF25, RNPS1, AP3S2, FGL1, IFI27, FEM1C, SPSB3, RHBDF1, TUBB2B, NIT1, IRF9, PRSS3, EIF2B5, EMC7, RAB4B, FTSJ3, GDF15, LIMS2,
ITGA5, STK10, MADD, NOL3, SH3BP5, TRIB1, ZCCHC2, ACVR2A, PRAF2, SAP30BP, PHLDA3, MAFG, RIGI, POF1B, PPME1, PLK3, PSMD2, RNF10, HDLBP, NDST2, DVL3, AP1M2, NEIL1, CYP11B2, ST3GAL1,
PGPEP1, HMGCL, APOL1, ARFGAP1, NPPB, EFL1, SNCG, IDS, ISG20, ATXN2, LUC7L, STAT5A, NUP58, CCPG1, FAM174B, PRKCD, MTCH1, STBD1, NAT9, IRF7, BLCAP, SFRP5, JUN, PLA2G4C, IQCB1,
SPAG7, DIABLO, TTC17, FBRS, WIPI1, FICD, EBI3, PLA2G15, PEF1, CDK5RAP3, SHARPIN, VPS33A, MFGE8, GDAP2, METTL25B, STK25, CPT1B, PPP2R5B, TSLIG3A, TMEM53, PRSS8, SSPN, CD9, SPATA20, RELA,
AP1G1, BANP, CBX4, STX5, DSG2, CAB39L, CTSA, TLN1, UBA7, NAPSA, MED8, FAM50A, SARS1, PRDM4, TMEM45A, EIF2B2, CARS1, DUSP4, ZNF133, DCAF8, H2BC12, FBXL12, CRHBP, SDC4, HMOX1,
C6orf89, BTG2, SKIC2, SUCO, ITGAV, ENO3, CDKN1C, IRF1, CST2, MX1, CHAC1, ANKRD27, HTN3, FXR2, TIPARP, MYD88, GTPBP2, ELMO2, IER5, EIF6, PFDN2, CDKL3, FAU, SRP54, SERPINE1,
IER3, PPP1R7, MUC13, MMP10, GNL2, BCORL1

Decreased expression (410):
PCNA, CDC20, CDK1, KIF14, TOP2A, CCNB2, CCNA2, MAD2L1, S100A8, ASPM, NUSAP1, MCM6, KIF20A, TTK, DTL, PLK1, NEK2, DEPDC1, DLGAP5, ZWINT, KIF11, RACGAP1, BIRC5, PBK, POLE2,
CENPU, UBE2C, ASF1B, EXO1, SPC25, NCAPG2, MCM10, PRC1, HMMR, CDKN3, TPX2, RRM2, CENPA, HJURP, GINS2, FOXM1, MKI67, KIF4A, CDCA3, CCNB1, MCM5, NCAPH, HMGB2, KIF23, STMN1,
KIF18A, OIP5, CDC6, DCK, LMNB1, ATAD2, SMC4, CDC45, ERCC6L, FEN1, CEP55, CENPN, CENPM, VRK1, SLC35F2, PCLAF, NEIL3, TRIP13, RFC3, KIF15, CHEK1, MYC, SHCBP1, PSMG1, SPAG5,
NDC80, GTSE1, TMPO, FBXO5, PIMREG, MTHFD1, CDCA8, PPP2R5E, TROAP, GINS1, PTTG1, DHFR, GPHN, MCM7, NDC1, CKS2, UBE2S, FIRRM, MYBL2, ECT2, KIFC1, MCM4, CKS1B, RPA3, FANCI,
CDC25C, ITGAE, SNRPA, NCAPG, BRCA1, PDSS1, CDK4, CENPF, CDK2, AGPAT5, KIF18B, MCM3, RRM1, GINS4, NUP37, CKAP2, TK1, WDR76, DSN1, SDHAF3, DNAJC9, H2AX, RMI1, DBF4, PARP1,
ZWILCH, CENPI, CLN6, CDT1, ORC6, HPRT1, PLK4, TACC3, ZNF551, POLA2, TIPIN, UNG, BARD1, DONSON, SPDL1, CHRNA5, HSPD1, PARPBP, MIS18A, TDP1, CHAF1B, CYCS, NUDT21, GCSH, LBR,
UCHL5, DUT, EMC8, BUB1, SLC25A40, TFDP1, NCAPD3, PSRC1, UXT, TMX1, TOMM22, RAD51AP1, RBBP8, ANAPC1, GLRX5, HMGB1, POLA1, DARS2, CASP8AP2, GPSM2, UGGT1, WDR12, PAXIP1, NUP205, WDHD1,
COQ2, TIMM9, EXOC5, RPP40, PAICS, LDHB, DLAT, GPD2, S100A9, SUV39H1, HADH, FANCC, NPM3, SKA1, ANP32E, PAGR1, MCUR1, GEMIN2, HELLS, LSM2, DDIT4, MLC1, SGPP1, NEMP1, POLD1,
SLC25A10, RBMX, NUDT15, POLR1F, FASTKD1, ELOVL6, CENPS-CORT, CBX3, TMEM267, FXN, ZNF83, LSM6, FKBP5, G3BP1, RAB33B, RFC4, GTPBP8, MANEA, RUVBL1, CDCA4, GINS3, CCDC15, MELK, NETO2, ZDHHC6,
TRMT5, GABPA, YEATS4, CD320, DTYMK, CISD1, KMT5A, ERH, FOXRED2, PRPF19, DNA2, CBR3, LSM3, EFEMP1, ITGB3BP, AK8, BORA, BLM, NUP54, ZSCAN5A, HMGN2, RXYLT1, MRPL42, ARL6IP1, TP53RK,
MCMBP, HAT1, KPNA2, ABCE1, RFC2, CCNE2, POLR3K, RCC1, HDAC2, SLC25A5, SLC1A3, IPO5, RFC5, LANCL2, HAUS4, MED28, NUDT1, UTP20, METTL8, CD58, HACD2, FRAT2, EIF2S3, TMEM135, ANP32B,
TUBA1B, MAPKAP1, ODF2, RPS5, PRKDC, MRPL15, HOXA7, TCTA, ZNF428, INCENP, MPHOSPH9, GUF1, IRX4, IARS2, YAP1, DNMT1, NUS1, RUVBL2, POLK, GGH, EXOSC8, GART, HNRNPF, TMEM97, UCK2,
ENPP2, SLC35A5, NNT, NAA15, LSM4, PTGES3, RBL1, ADISSP, SIGMAR1, EPB41L2, DAZAP1, TWSG1, RFWD3, NUBPL, POLE, ANAPC15, EZH2, CBFB, ABHD10, POP5, SPA17, HMGB3, MRS2, CCNC, SNRPE,
HMGN1, KNTC1, MTFR1, ARHGAP11A, LMAN1, TTF1, FAM216A, GLUL, PPA1, NMU, CREG1, DNAJC15, EXOSC9, NCLN, AHCTF1, OSGEPL1, ATP5PO, POMK, TUBGCP3, ARMC1, MRPS2, NSD2, LTF, PPP2R5D, MAPK1,
PTMA, APOO, GDE1, CMC2, TMEM260, PSIP1, COASY, HOXB9, DDTL, DERA, SDHD, SLC6A15, KPNA3, UBIAD1, SRSF3, APEX1, CPSF6, MRTO4, PSMD14, YWHAH, ADRB2, ABCB7, HEATR3, CCNB1IP1, ARL5A,
FUS, NUP160, SLC25A46, ATG5, HACD3, HIRIP3, USP1, KIF20B, EMP2, GSTM5, KIAA0586, MRPL35, GCFC2, IPO8, OXCT1, ADI1, CHEK2, CCNF, DKK1, DCPS, NAE1, OLA1, AHCY, FASTKD3, DDX39A,
SIVA1, PMS1, GTF3C4, NLRP2, RNFT1-DT, SNRPF, PSMA3, IL18, HDDC2, HS6ST1

Set: CRCGN015_MCF10A_48H:O12
amsacrine 10.79 um perturbation at 48 h in MCF10A (Carcinogenome)
